Organism: Homo sapiens
Source: Enrichr library LINCS L1000 Chem Pert
Set type: genes differentially expressed after treatment with a drug or compound
Resource: https://clue.io/

Up-regulated or higher (40):
ABCG1 ACAA2 AGR2 AGTR1 ANK3 AQP9 C5AR1 CCNG2 CD55 CHGB CXCL5 CYP1B1 DDIT4 EGR1 ELAPOR1 FXYD3 GALC GSTA4 H2AC25 H2BC21 H2BC5 H2BC8 HBD HTATIP2 LPL
MDK MGST3 NRCAM OLFM4 PAPSS2 PLXNB2 PPP1R13B PRKAR2B PXMP2 RHOBTB3 SELL SLC12A2 SLC39A6 TCF7L2 TST

Down-regulated or lower (23):
CXCL9, SYNE3, IGFBP5, SLC7A11, PLAU, CCDC86, LAMB1, A2M, PLOD2, SDC2, MKNK1, EIF5, ITGAE, GRWD1, TXNDC9, TF, SLC7A5, PTN, PLS3, GJA1, VEGFA, AFP, CA2

Gene list: LJP009 MCF7 24H-KIN001-127-3.33
